# Neratinib (maleate)_SW 900

Organism: Homo sapiens
Source: Harmonizome dataset Tahoe Therapeutics Tahoe 100M Perturbation Atlas
Set type: drug perturbation
Association: gene-drug perturbation associations by differential expression of gene following drug perturbation
Measurement: gene expression by RNA-seq

Neratinib (maleate) perturbation in SW 900 cell line (Tahoe Therapeutics)

Increased expression (100):
- ASPH (aspartate beta-hydroxylase)
- DCBLD2 (discoidin, CUB and LCCL domain containing 2)
- TRIO (trio Rho guanine nucleotide exchange factor)
- ITGA2 (integrin subunit alpha 2)
- FN1 (fibronectin 1)
- MAP1B (microtubule associated protein 1B)
- ATP2B4 (ATPase plasma membrane Ca2+ transporting 4)
- HIPK2 (homeodomain interacting protein kinase 2)
- AHNAK (AHNAK nucleoprotein)
- MYH9 (myosin heavy chain 9)
- MAP4K4 (mitogen-activated protein kinase kinase kinase kinase 4)
- GBE1 (1,4-alpha-glucan branching enzyme 1)
- CAPN2 (calpain 2)
- KCNMA1 (potassium calcium-activated channel subfamily M alpha 1)
- OSMR (oncostatin M receptor)
- DST (dystonin)
- ERRFI1 (ERBB receptor feedback inhibitor 1)
- LOXL2 (lysyl oxidase like 2)
- ABCA1 (ATP binding cassette subfamily A member 1)
- SMAD3 (SMAD family member 3)
- APBB2 (amyloid beta precursor protein binding family B member 2)
- NRP1 (neuropilin 1)
- GRB10 (growth factor receptor bound protein 10)
- SFTPA2 (surfactant protein A2)
- AKAP12 (A-kinase anchoring protein 12)
- HMGA2 (high mobility group AT-hook 2)
- TXNRD1 (thioredoxin reductase 1)
- CANX (calnexin)
- FNDC3B (fibronectin type III domain containing 3B)
- TPM3 (tropomyosin 3)
- PLOD2 (procollagen-lysine,2-oxoglutarate 5-dioxygenase 2)
- LTBP1 (latent transforming growth factor beta binding protein 1)
- ATP2B1 (ATPase plasma membrane Ca2+ transporting 1)
- ENO2 (enolase 2)
- WWTR1 (WW domain containing transcription regulator 1)
- RAI14 (retinoic acid induced 14)
- NPAS2 (neuronal PAS domain protein 2)
- ITGA3 (integrin subunit alpha 3)
- MCTP2 (multiple C2 and transmembrane domain containing 2)
- AHNAK2 (AHNAK nucleoprotein 2)
- MACF1 (microtubule actin crosslinking factor 1)
- PPFIBP1 (PPFIB scaffold protein 1)
- YWHAZ (tyrosine 3-monooxygenase/tryptophan 5-monooxygenase activation protein zeta)
- EXT1 (exostosin glycosyltransferase 1)
- PLIN2 (perilipin 2)
- PTK2 (protein tyrosine kinase 2)
- PLEC (plectin)
- VEGFC (vascular endothelial growth factor C)
- FLNA (filamin A)
- PRELID2 (PRELI domain containing 2)
- PHLDA1 (pleckstrin homology like domain family A member 1)
- SVIL (supervillin)
- FAT1 (FAT atypical cadherin 1)
- DOCK5 (dedicator of cytokinesis 5)
- TFPI (tissue factor pathway inhibitor)
- HIF1A (hypoxia inducible factor 1 subunit alpha)
- VIM (vimentin)
- DYNC1H1 (dynein cytoplasmic 1 heavy chain 1)
- KTN1 (kinectin 1)
- GLIS3 (GLIS family zinc finger 3)
- PKM (pyruvate kinase M1/2)
- POTEF (POTE ankyrin domain family member F)
- SCD (stearoyl-CoA desaturase)
- AHR (aryl hydrocarbon receptor)
- ERO1A (endoplasmic reticulum oxidoreductase 1 alpha)
- ITGB1 (integrin subunit beta 1)
- LAMC1 (laminin subunit gamma 1)
- KLF7 (KLF transcription factor 7)
- AGAP1 (ArfGAP with GTPase domain, ankyrin repeat and PH domain 1)
- TXNIP (thioredoxin interacting protein)
- STC2 (stanniocalcin 2)
- SYNJ2 (synaptojanin 2)
- SMYD3 (SET and MYND domain containing 3)
- MLPH (melanophilin)
- RABGAP1L (RAB GTPase activating protein 1 like)
- RTN4 (reticulon 4)
- TBC1D22A (TBC1 domain family member 22A)
- SPTBN1 (spectrin beta, non-erythrocytic 1)
- SLC35F3 (solute carrier family 35 member F3)
- CD44 (CD44 molecule (IN blood group))
- APP (amyloid beta precursor protein)
- GPCPD1 (glycerophosphocholine phosphodiesterase 1)
- P4HA1 (prolyl 4-hydroxylase subunit alpha 1)
- ZEB2 (zinc finger E-box binding homeobox 2)
- ATXN1 (ataxin 1)
- SEPTIN9 (septin 9)
- RICTOR (RPTOR independent companion of MTOR complex 2)
- RNF213 (ring finger protein 213)
- FHL2 (four and a half LIM domains 2)
- SEPTIN10 (septin 10)
- RUNX2 (RUNX family transcription factor 2)
- IL6ST (interleukin 6 cytokine family signal transducer)
- CDC42BPA (CDC42 binding protein kinase alpha)
- ENO1 (enolase 1)
- UBE2E3 (ubiquitin conjugating enzyme E2 E3)
- TANC2 (tetratricopeptide repeat, ankyrin repeat and coiled-coil containing 2)
- PGK1 (phosphoglycerate kinase 1)
- APLP2 (amyloid beta precursor like protein 2)
- TMEM156 (transmembrane protein 156)
- CD46 (CD46 molecule)

Decreased expression (100):
- CYP1B1 (cytochrome P450 family 1 subfamily B member 1)
- HSP90B1 (heat shock protein 90 beta family member 1)
- PTGS2 (prostaglandin-endoperoxide synthase 2)
- PTMA (prothymosin alpha)
- TPT1 (tumor protein, translationally-controlled 1)
- CXCL8 (C-X-C motif chemokine ligand 8)
- HLA-B (major histocompatibility complex, class I, B)
- SLC5A3 (solute carrier family 5 member 3)
- RPL35A (ribosomal protein L35a)
- SQSTM1 (sequestosome 1)
- LOC102724023 (glutamine amidotransferase class 1 domain containing 3B)
- MT2A (metallothionein 2A)
- HSPA5 (heat shock protein family A (Hsp70) member 5)
- HNRNPH1 (heterogeneous nuclear ribonucleoprotein H1)
- INTS6 (integrator complex subunit 6)
- FTL (ferritin light chain)
- RABGEF1 (RAB guanine nucleotide exchange factor 1)
- IER3 (immediate early response 3)
- SLC25A37 (solute carrier family 25 member 37)
- RPL9 (ribosomal protein L9)
- SOX4 (SRY-box transcription factor 4)
- GAPDH (glyceraldehyde-3-phosphate dehydrogenase)
- MRPS6 (mitochondrial ribosomal protein S6)
- RPL26 (ribosomal protein L26)
- TFPI2 (tissue factor pathway inhibitor 2)
- SERPINE2 (serpin family E member 2)
- RPS24 (ribosomal protein S24)
- WSB1 (WD repeat and SOCS box containing 1)
- RPL37A (ribosomal protein L37a)
- RPL31 (ribosomal protein L31)
- ZSWIM6 (zinc finger SWIM-type containing 6)
- LRRC23 (leucine rich repeat containing 23)
- RPLP1 (ribosomal protein lateral stalk subunit P1)
- POLR2A (RNA polymerase II subunit A)
- SEMA4A (semaphorin 4A)
- RPS8 (ribosomal protein S8)
- SOD2 (superoxide dismutase 2)
- RPS6 (ribosomal protein S6)
- RPL34 (ribosomal protein L34)
- IFRD1 (interferon related developmental regulator 1)
- NOP58 (NOP58 ribonucleoprotein)
- ATP1B1 (ATPase Na+/K+ transporting subunit beta 1)
- EGR1 (early growth response 1)
- RPL38 (ribosomal protein L38)
- RPS21 (ribosomal protein S21)
- FOSB (FosB proto-oncogene, AP-1 transcription factor subunit)
- AHRR (aryl hydrocarbon receptor repressor)
- NR4A2 (nuclear receptor subfamily 4 group A member 2)
- IL6 (interleukin 6)
- CCDC138 (coiled-coil domain containing 138)
- MMP13 (matrix metallopeptidase 13)
- TMSB4X (thymosin beta 4 X-linked)
- RPS27A (ribosomal protein S27a)
- HLA-A (major histocompatibility complex, class I, A)
- TMSB10 (thymosin beta 10)
- NCOA7 (nuclear receptor coactivator 7)
- CNOT2 (CCR4-NOT transcription complex subunit 2)
- ERO1B (endoplasmic reticulum oxidoreductase 1 beta)
- RPS29 (ribosomal protein S29)
- RPS25 (ribosomal protein S25)
- TM4SF1 (transmembrane 4 L six family member 1)
- RAB7A (RAB7A, member RAS oncogene family)
- ANKHD1 (ankyrin repeat and KH domain containing 1)
- RPS3 (ribosomal protein S3)
- NT5C2 (5'-nucleotidase, cytosolic II)
- IRF2BP2 (interferon regulatory factor 2 binding protein 2)
- SEC31A (SEC31 homolog A, COPII component)
- RPS15 (ribosomal protein S15)
- HSPH1 (heat shock protein family H (Hsp110) member 1)
- IFI27 (interferon alpha inducible protein 27)
- RPLP2 (ribosomal protein lateral stalk subunit P2)
- KLHL24 (kelch like family member 24)
- ARIH1 (ariadne RBR E3 ubiquitin protein ligase 1)
- ATF6 (activating transcription factor 6)
- RPS19 (ribosomal protein S19)
- RPL12 (ribosomal protein L12)
- RBMS3 (RNA binding motif single stranded interacting protein 3)
- CTSD (cathepsin D)
- JUN (Jun proto-oncogene, AP-1 transcription factor subunit)
- CP (ceruloplasmin)
- IGFBP5 (insulin like growth factor binding protein 5)
- ZFP36L1 (ZFP36 like 1 zinc finger CCCH-type)
- RPS11 (ribosomal protein S11)
- LCORL (ligand dependent nuclear receptor corepressor like)
- NXN (nucleoredoxin)
- BTG1 (BTG anti-proliferation factor 1)
- GFPT1 (glutamine--fructose-6-phosphate transaminase 1)
- PLCB1 (phospholipase C beta 1)
- LAMB3 (laminin subunit beta 3)
- ARID4B (AT-rich interaction domain 4B)
- ITGA1 (integrin subunit alpha 1)
- YBX3 (Y-box binding protein 3)
- DNAJA1 (DnaJ heat shock protein family (Hsp40) member A1)
- ZNF10 (zinc finger protein 10)
- TNFAIP2 (TNF alpha induced protein 2)
- RPL37 (ribosomal protein L37)
- CXCL1 (C-X-C motif chemokine ligand 1)
- B2M (beta-2-microglobulin)
- SCFD2 (sec1 family domain containing 2)
- CLINT1 (clathrin interactor 1)
